CPC006 U937 6H-BRD-K49371609-0.09
Homo sapiens, Enrichr library LINCS L1000 Chem Pert

Set type: genes differentially expressed after treatment with a drug or compound
Resource: https://clue.io/

Up-regulated or higher (94):
NEU2 YRDC MRPL24 ALPG CAPG IFT122 HNRNPA3 NR2F6 IGFALS MEAK7 EPS8L2 MPZL1 ATP2B1 DMWD TBC1D1 IGHM TAF1D ITGB4 RAB3GAP2 KIF22 ENDOU ZKSCAN4 WSB1 DPT NPAS1
ACAA2 PHC1 KDM4A KAT8 CLOCK RARB ITGB3 BBIP1 XK ENSA P2RY2 GGCX WFDC8 P2RY14 CROCCP3 ETAA1 MPP3 RBCK1 IL16 NUDT2 HAVCR1 HBB AFF1 JCHAIN PRR14
CCL17 TCP11L1 COPZ1 NR3C1 DLEC1 CALY EI24 APOA1 ATP6V0A1 KLK13 NOX4 MLEC NOX1 CLU PROS1 HUNK HSPA1L AGER PDE4DIP ADARB1 IDH3A CEP68 ZNF329 PMPCA DTNA
PPFIBP2 IGF2R ATXN2L MIA2 ST3GAL6 BAHCC1 CA3 ADAM17 EID1 SEC63 ARHGAP19 CMAS ALG12 PPIA MTCL1 IFNW1 TM4SF1 MFNG CASP1

Down-regulated or lower (137):
BCL7A AQP1 HTATSF1 ATXN3L ANKRD36BP2 OPLAH DENND6B NRAS SESN1 CA12 CRYGC TNFRSF4 DAXX ATP2B2 BABAM2 QTGAL ANKRD55 GATA3 ADCK2 CAST TASOR2 AJAP1 BTG3 CA4 COMT
PLXNA1 CYLD SNTB2 ATXN7L1 ETF1 STUB1 APEH XBP1 BHLHE40 ANXA11 ATP6V1D ARF1 CEP57 ADAMTS2 HADHB ANGPTL2 COL11A2 SGCB ASIC2 ADGRE5 FNBP1 CCT8 CHMP6 FUBP3 SLC38A6
KHDC4 YJU2 MNAT1 DNAJA3 ASGR2 KLHL21 IGHM HSPH1 PUDP DPP6 DHRS2 RPL18 SLC25A14 CCHCR1 JADE2 SMNDC1 ARHGAP28 PIK3C3 AADAC FMO2 CDH1 HROB HEG1 STAT5B ICAM3
EED CHI3L1 BSPRY HDAC6 CDK10 FAM13A BCAT2 EPHX2 ALOX12 ACO1 CYP4A11 JMJD6 TMEM267 COG7 MELK IARS2 ACAT1 ATP2C1 CENPC EIF3M FKBP4 HFE SEC61A2 EML3 ZNF451
ZNF586 TP53BP2 RAB11B CEP135 HSP90AB1 CEP83 RHOV GFER SIKE1 PCM1 CDV3 PIP4K2B ARPC2 PPIL2 ESRRA CHTOP DMAC2L GNAS PAX8 BECN1 NRG1 GCNT3 RFX5 CHAT GOSR1
GNA12 HS3ST1 CALM1 IER3 ATP5PO EXTL3 HAND2 CASP6 RFPL2 EIF2B1 NQO2 COX15
